# TTK knockdown 96h MCF7

Organism: Homo sapiens
Source: Enrichr library L1000 Kinase and GPCR Perturbations
Set type: genes differentially expressed after knockdown, knockout, mutation or overexpression of the named gene
Resource: https://clue.io/

Up-regulated or higher (300):
ADAMTS12, ADAMTSL4, ADCY8, ADCYAP1R1, ADGRB3, ADGRG1, AFF4, AGTR2, AIRE, AK2, AKT2, AMBN, AP5Z1, APBA1, APC2, ARID4B, ARIH1, ASIP, ATP6V1D, ATXN8OS, AVPR1A, BEST1, BMP10, BNIP1, BTN2A3P,
CA8, CACFD1, CACNA1F, CACTIN, CAPN10, CCNK, CCR8, CCZ1, CD28, CD5, CDC5L, CDK2AP2, CDKN2A-AS1, CELP, CFAP74, CGGBP1, CHML, CHMP1B, CHPF2, CHRNA3, CLCN7, CLK3, CNOT4, COA4, COPB2,
COX5B, CRABP2, CROCCP3, CRTC1, CRYBG2, CTNNA3, CTRC, CYP2C19, CYP2U1, DCAF4, DDR1-DT, DENND1C, DGCR11, DGCR8, DIPK2B, DISC1, DNM2, DPP3, DRD5, DTNB, DYNC1LI2, EEF2, EFNA4, EPHA3, ERICH1,
ERP44, ESS2, ETFA, ETV3, F2RL2, FCGR1A, FEZ2, FLJ13224, FMO6P, FN3K, FOXB1, FOXN3-AS2, FRMD4B, FSCN2, FTH1, GAB1, GBX1, GH1, GHRHR, GOLGA1, GOLGA6A, GPR107, GPR173, GPR37L1, GPR52,
GPT, GTF3C5, HEYL, HMG20B, HOXA2, HPS1, HPSE2, HRH3, HTR4, IFIH1, IGF2R, IL1RAPL2, IL9R, INE1, INPP5J, IRS4, ITIH4, KCNJ9, KCTD17, KDM4C, KHDRBS1, KIF5A, KIR3DX1, KISS1, KLC2,
KLHL25, KLHL35, LAMA1, LAMA4, LHX3, LILRB5, LIM2, LINC01558, LOC100128640, LOC100130741, LOC100505870, LRP5L, LUZP4, LYPLA2, LYPLA2P1, MC2R, MEAK7, MED27, MED8, MEPE, MIER2, MIF, MIP, MLLT10, MPIG6B,
MTMR10, MUC7, MYH7B, MYO3A, MYO7A, NCOR2, NCR2, NEURL1, NFKB2, NOS1, NOSIP, NPVF, NTN1, NTSR2, OCRL, OGFOD2, OMP, OR10H2, OR1D2, OR1E1, OR1F2P, OR2F1, OR7C1, OR7E19P, OSBPL7,
OTOF, PACS1, PC, PCBD1, PCSK6, PDE1B, PDE6G, PEX16, PFDN6, PFKFB2, PLA2G2F, PLEKHA6, PLEKHA8P1, PLEKHG3, PNMT, PPFIBP2, PPIB, PPIL2, PPY, PROP1, PRSS22, PRY, PSMB1, PSMD9, PTPRB,
PYY, QSER1, R3HCC1L, RAB6A, RAB7A, RAB8A, RAD21L1, RARB, RASGRF1, RBM19, RBM34, RENBP, RFX3, RGS14, RIPOR1, RPL10, RPL13A, RPL17, RPL35, RPL4, RPL8, RPS14, RPS3A, RPS8, RRH,
RRN3P1, RSRC2, SBF1, SCAF8, SCAND2P, SCARB1, SH2D3C, SHFL, SIGLEC5, SIRT7, SLC14A2, SLC1A7, SLC22A13, SLC38A7, SLC4A5, SLC5A7, SMPD1, SNAPC3, SNAPC5, SPSB3, SPTBN5, SQSTM1, SRC, SRCAP, SSX3,
SSX7, ST7L, STIM1, STX6, SUPT7L, TACR1, TAP2, TAS2R4, TCL6, TCP10L, TEC, TESPA1, TET3, TEX41, THTPA, TM9SF3, TMEM80, TMPRSS5, TNFRSF4, TPT1, TRIM48, TRIM62, TRPC2, TRPM6, TSR2,
TTC22, TXNRD1, TXNRD2, UBE2A, UBXN1, UCP1, USP22, VAMP5, VDAC1, VPS33A, VPS53, WDR55, WNT6, XIST, XYLB, YARS1, YJU2B, ZFHX2, ZKSCAN8, ZNF154, ZNF335, ZNF749, ZNF770, ZNF778, ZNF835

Down-regulated or lower (300):
ACD, ACOXL, ADAM3A, ADAMTS8, ADGB, ADGRE3, ADRB1, AJAP1, AKAP4, ALKBH4, AMELX, ANAPC1, ANKRD26, ANKRD36BP2, ANKRD7, AP4E1, AP4S1, APOL5, ARHGAP26, ARHGEF4, ARMC7, ARMCX4, ATP5F1E, AURKC, AZGP1P1,
B9D1, BPESC1, BTC, BTG4, C11orf16, C3orf36, CA10, CACNB1, CAPZA2, CBL, CBX5, CCDC15, CCDC181, CCDC33, CCDC40, CCDC71, CCT6B, CDY1, CEMP1, CEP15, CFAP43, CFAP46, CFAP68, CIC, CNIH3,
CNTN5, CNTNAP3B, COQ3, CPLX2, CRACDL, CREB3L2, CTCF, CYLC1, CYP2R1, DAB1, DDX4, DENND2D, DIAPH3, DMC1, DNAAF11, DNAH9, DNAI1, DNAI2, DNAI7, DNAJC28, DOC2A, DRC3, DSCC1, EFCAB11, EFCAB6,
EFHC2, ELAC1, ELK4, ENTREP2, ERC2-IT1, ERCC3, ESR2, FAM224A, FANCC, FNDC11, FUZ, GABRR1, GALR1, GCM2, GIPR, GLB1L, GNPDA1, GPR135, GPR15, GPR162, GRIN2B, GRK4, GRM5, GRM7, GSTK1,
H3-4, HEXA-AS1, HLA-DRB4, HNF1A, HNRNPA3P1, HOXD9, HSPBP1, HTR6, HYDIN, IARS2, ICMT, IFNA10, IFNA5, IFT81, IFT88, IGHG1, IGSF9B, INSL6, ITGB1, KCNA4, KCNC4, KCNH1, KCTD2, KDM4D, KIAA0087,
KIAA0408, KIAA0509, KIF24, KIR2DL4, KIR3DL3, KIR3DS1, KNL1, KRT19, KRT32, KRT84, KRTAP9-9, L2HGDH, LAMB4, LDHAL6B, LGALS13, LINC00837, LINC02249, LOC100287590, LOC1720, LOC257152, LOC400084, LOC729799, LOC730227, LRAT, LRP2BP,
LRRC23, MAML3, MAPK1IP1L, MASP1, MCM3AP, MECR, MED25, MED9, MGC4859, MIA2, MLL4, MMP16, MMP20, MRE11, MTMR8, MYBPC3, MYL7, MYO7B, MYT1, NAGA, NCAM2, NDUFAF5, NEK11, NHERF4, NRAP,
NRDE2, NSUN7, NUSAP1, OCLM, ONECUT1, OR12D3, OR2B6, OR2F2, OR2J2, OR3A1, OR5I1, PAPOLB, PAX3, PCDH11X, PCDH11Y, PCDHB6, PCNX1, PDS5B, PF4V1, PGAP1, PGK2, PHB2, PHF7, PLEKHG6, POU6F2,
PPIA, PPIP5K2, PPM1A, PPM1G, PPP4R4, PPP6R1, PREX2, PRPS1L1, PTEN, PTH, PVT1, PYGO1, RAD51B, RAVER2, RBMY2FP, RECQL4, RFPL1S, RIOX1, RNF17, RNH1, RPUSD2, RS1, RSPH14, SCAP, SCIN,
SCNN1D, SDC1, SEMG2, SERGEF, SHCBP1L, SHPK, SIRT3, SIRT5, SLC19A4P, SLC22A2, SLC25A21, SLC25A31, SLC49A3, SLC4A7, SMG6, SNRNP200, SNX29P2, SP2, SPAM1, SPATA1, SPINT3, SPO11, SYCP1, TAB1, TADA2A,
TBC1D29P, TCP11, TECTA, TEX12, TEX13A, TIMELESS, TIMP1, TKFC, TLL2, TNP2, TOMM40, TP73, TPI1, TRMT44, TRO, TSBP1, TTC12, TTC38, TUBG2, UBQLN3, ULK2, USH2A, USP29, USP49, VIPR2,
WDR76, WNT8B, XCR1, XPNPEP1, XRCC1, ZBTB3, ZBTB7C, ZHX3, ZKSCAN5, ZMYND10, ZNF157, ZNF174, ZNF221, ZNF234, ZNF257, ZNF280B, ZNF362, ZNF384, ZNF442, ZNF45, ZNF484, ZNF613, ZNF80, ZNF839, ZSCAN5A
